Organism: Homo sapiens
Source: Harmonizome dataset LINCS L1000 CMAP CRISPR Knockout Consensus Signatures
Set type: gene perturbation
Association: gene-gene associations by differential expression of gene A following perturbation of gene B
Measurement: gene expression by L1000 assay

Increased expression (250):
XIC, LTF, HERPUD1, GABRP, KRT7, ANXA1, MT1E, ISG20, MT1X, MT1HL1, MT1H, MT1F, MT2A, GPM6B, CRABP1, IFIH1, TACSTD2, MT1G, CYP1B1, CDH3, DNAJB9, IFIT1, LY75, SLC5A6, PADI2,
KRT23, PON2, CXCL13, HERC6, CLDN8, RCAN1, GALNT3, DRC9, BBOX1, MFAP3L, ELF5, ISG15, POU2AF1, MMP7, S100P, GRAMD2B, HTATIP2, GATM, BHLHE41, CDC20, CHI3L1, SLC75A1, HSPA2, IKZF1, DNAJC10,
LAMC2, PROM1, VTCN1, TUBB2A, RELB, TAGLN2, MYO1C, APOBEC3B, SCGB2A2, PLEKHF2, PSTPIP2, CYB5R2, ARAP2, TNFSF10, MS4A3, TRPS1, CCNE2, TOB1, ACAA1, SAT1, FGF1, H2BC12, RHOB, IFI27, ALDH1A1,
FXYD3, GCH1, TCN1, PLAUR, AKAP12, IRS2, PLK2, ANXA3, CXCL10, SLC16A1, HOXB7, NTRK2, ZFP36L2, GPRC5A, FAIM, MMP9, RSRP1, EPCAM, H2AC6, H2BC5, BIRC3, ATF3, H2BC9, STAT1, PDCD4,
WASHC4, DDX60, GNAQ, TGFA, MCTP1, GCA, IFI44L, TARP, THBS1, OPTN, CXCL8, TEX10, TPD52L1, TPD52, BAMBI, ANXA2P2, PLCG2, IL15, CYBA, CCL5, RARRES1, PMP2, KLHL24, IRAK3, GRAMD1C,
GBA1LP, TM4SF4, GSAP, DDX11, FZD6, ADH1C, IGF2BP3, RIPK2, ETNK1, F2RL1, TASP1, ANO1, SLC1A3, HLA-DOB, ITK, SHTN1, MCL1, KLF10, ANXA2, CCNA1, SCPEP1, KYNU, XAF1, CDKN1A, RIGI,
SGPP1, KLF6, TANK, TCIM, PNMA2, GLOD4, GNA13, CALML5, KRT19, ADAM10, CD27, COBL, CLK4, IMPA1, SMAD2, SERPINA3, BIK, DDIT4, EDN3, ARL14, DEFB1, ARMCX2, ENTPD1, TXNL4B, DNAJC6,
FOXG1, H2AC8, SP100, IL7R, MRPS16, TDRD7, TGIF1, PAWR, OLR1, ZBTB10, CD59, HSPA6, PCTP, RHOC, CD86, KRT81, CLMN, DSG2, RTP4, PARP12, GLIPR1, IER5, TUBB6, PTBP3, TNFAIP8,
ROPN1B, ZC2HC1A, SERPINA1, WEE1, GALC, MICB, AIM2, NAB1, LCK, CA2, ACSL3, HOXA5, IFIT3, SMC1A, CPD, RBKS, KLF9, THEMIS2, TOM1L1, RGS10, VAMP8, PTER, GALNT1, SIK1, ELANE,
EMP1, C1orf115, ABCG2, IDI1, MAP1LC3B, CHI3L2, EFHD1, P2RX4, B4GALT4, EFNA1, UBE2L6, IL32, CAPG, IFIT5, REEP5, EGR3, SH3YL1, CEP70, TLK2, NMD3, GPR37, STK38L, TP53I3, DSP, WDR47

Decreased expression (249):
RPS4Y1, EIF1AY, KDM5D, DES, MYH11, DNAJA3, IGFBP5, XPO7, PLA2G2A, RGS5, FHL1, C7, ACTG2, AQP3, CASP2, TPSAB1, MFAP4, PTK2, WFDC1, CHAC1, P3H2, PLN, DEGS1, COQ8A, HOPX,
DACH1, KANK2, TSPAN7, LUM, NR2F1, ITM2A, PTP4A3, CFD, SELENOP, FLNC, GPC3, ACP3, FOXF1, AKR1C3, COL6A3, DDX3Y, ABCC4, ADGRF5, LY6E, ARG2, SPRED2, NDNF, MAP7, AUTS2, FAM13A,
TSPAN4, HSPB8, TNS1, GPX3, TIMP3, AOC3, PTGS2, SPARCL1, PRUNE2, WDR26, COL6A2, CHKB, CEACAM5, ELN, DUOX2, CKM, MMP2, DDR2, PDE10A, LGR5, ATP6V1D, GSTM3, HBB, SMTN, SLIT2,
PPP1R1A, BCAT2, REEP1, NPTX2, DMBT1, ESPL1, MN1, FGFR3, MAP2K1, SLC27A3, ANGPTL2, CACNA2D2, RTN2, ACTC1, BHLHE40, USP9Y, CCND2, NPTX1, DPYSL3, TENT4A, MBOAT7, PDLIM3, NXN, LPCAT1, CNN1,
PDGFRA, ADGRG2, DAB2, BCHE, COL6A1, SPARC, TNNC2, TNNT1, RHCG, GJA1, TNNI1, MTCL1, SNX7, ADARB1, MMP3, FXYD2, GNG11, COL3A1, EPHX1, ATP10B, SPRY1, GNAS, CD99, KRT13, RARRES2,
MYL1, IL13RA2, WWC3, MYLK, COL1A2, HPCAL1, IL1R1, SKIC2, SLC6A8, ELK3, TNNI2, TTTY15, FSTL1, CALD1, SUV39H1, FLOT1, GMPR, FASN, RDH11, SLC3A1, RERE, RBPMS, SPRY4, TMSB15A, KCNK3,
NOX1, SPON2, OGN, FBLN1, LYPD1, SEMA3F, CEACAM6, ECM1, RHOBTB3, RNF187, EPHA2, LAMA5, SLCO4A1, MYL11, DEFA5, CYB5R3, BEX3, SETBP1, AGR2, CPE, SMAD6, LIMCH1, TBC1D16, FABP6, DYNLL1,
TSPAN8, FGFR1, NVL, CRCT1, PTPN13, TFPI2, CYP3A5, BCAP31, THBS4, ACKR1, CRTAC1, COLEC12, KLK3, GNAI1, ZEB1, DEFA6, CYP26B1, TCF21, TGFB1, MET, SLN, ALDH1A2, SLC4A2, RBPJ, TPM3,
CSK, HSPB7, KLK2, FLRT2, GPSM2, TTN, MECOM, MYL2, NELL2, GTSE1, NR2F2, MAST4, COL4A6, CDC42BPB, FHOD3, VIL1, CD320, MPRIP, GTF2IRD1, ENG, ATP2A2, DCHS1, MB, HOXA10, KLHL41,
PLXNA2, SH3BP4, IGFBP4, TLE2, ATP2A1, RBFOX2, STON1, MAF, TLE5, FABP1, PAFAH1B1, CYTL1, TGFBI, HTRA1, SLC7A8, ITIH5, FILIP1L, SPRR2B, ZFPM2, CDH11, NTS, NUMA1, MATN2, SCUBE2

Gene set: GYPE
glycophorin E (MNS blood group) (NCBI Entrez Gene Database, 2996)
Link: https://ncbi.nlm.nih.gov/gene/2996
